Gene list: AC-00-KV26_1uM
Species: Homo sapiens
Database: Harmonizome dataset NIBR DRUG-seq U2OS MoA Box Gene Expression Profiles
Description: Dose=1uM, N,N,N-trimethylglycinium (Novartis, 248)
Link: https://pubchem.ncbi.nlm.nih.gov/compound/248
Set type: drug perturbation
Association: gene-drug perturbation associations by differential expression of gene following drug perturbation
Measurement: gene expression by RNA-seq

Increased expression (1):
- PPY (pancreatic polypeptide)
